Gene list: Genes Down-Regulated In Pvalb/Th-expressing Interneurons Of zQ175DN Vs WT PMID32681824
Species: Mus musculus
Database: Enrichr library HDSigDB Mouse 2021
Study: PMID:32681824
Set type: gene signatures collected for Huntington's disease research
Resource: https://www.hdinhd.org/

Genes (199):
Ablim3, Adcy1, Ago2, Ago3, Ahi1, Akap8l, Alcam, Ap2b1, Arglu1, Arhgap5, Arih1, Astn2, Atp2b1, Atp2c1, Atp6v0b, Atp8a1, Atxn2, B3galt1, Bcr, Braf, Brinp1, Btaf1, Camk1, Ccnt2, Cdh11,
Celf1, Cemip, Chd6, Chl1, Ckb, Clstn3, Clvs1, Cnr1, Cpe, Creb1, Ctnna3, Cttnbp2, Cyria, Dctn4, Ddx17, Ddx24, Dhx36, Dmxl1, Eepd1, Elavl2, Elovl6, Enox1, Epha7, Erbb4, Etv1,
Etv5, Evl, Ext1, Flrt2, Fnip2, Fstl4, Fubp1, Fus, Gab2, Gabrd, Gad1, Gnao1, Gnas, Gpr176, Gpr83, Gpr88, Gria2, Grin2a, Hdac9, Hip1, Hnrnpa2b1, Hnrnpu, Homer1, Hpcal1, Hs3st4,
Hs6st3, Hsd17b12, Hspa4, Hunk, Ice1, Ints6l, Iqsec3, Jarid2, Kansl1, Kcnc2, Kcnj6, Kif21a, Kif2a, Kit, Krit1, Ldlrad3, Lgi1, Limch1, Lnx1, Lrch1, Luc7l2, Lurap1l, Map3k13, Mapk10, Matk,
Mbnl1, Mdh1, Mef2c, Mib1, Mkx, Mtdh, Myo1e, Naa15, Nckap1, Nek7, Nktr, Nlk, Nmt2, Nptn, Nr3c1, Nr4a1, Nvl, Nwd2, Nxph1, Osbpl3, Osbpl8, Oxr1, Pam, Pcgf5, Pde10a,
Pde3a, Peg3, Penk, Plcl2, Plekhh2, Plekho1, Plp1, Plppr4, Plppr5, Plxnc1, Pnisr, Ppm1e, Ppm1l, Psma1, Psme4, Ralgapa2, Rasal2, Rbm25, Rev3l, Rgs7bp, Rmdn1, Rnf144b, Rnf24, Rock2, Rsrp1,
Runx2, Senp6, Setbp1, Sf3b1, Sfpq, Sgk1, Sh3rf3, Shc3, Sik3, Slc22a17, Slc23a2, Slc4a4, Snap25, Spire1, Spock1, Spred1, Spred2, Srpk2, Srrm2, Srsf1, Srsf2, St8sia4, Strn3, Syn2, Tcaf1,
Tcerg1, Tenm2, Thsd7a, Tiam1, Tmem108, Tmem196, Top1, Trim9, Trps1, Ttc14, Ttc19, Ttc3, Ttc39c, Ttr, Ubn2, Usp9x, Wipf3, Xpo7, Zbtb11, Zbtb16, Zdhhc2, Zeb2, Zmym4, Zranb2
